# PCI-24781

Organism: Homo sapiens
Source: Enrichr library LINCS L1000 Chem Pert Consensus Sigs
Set type: genes differentially expressed after treatment with a drug or compound
Resource: https://maayanlab.cloud/sigcom-lincs/#/Download

Up-regulated or higher (244):
AAMDC, ABCD3, ACOT7, ADCY9, ADRB2, AKAP12, AKR1B1, AKR1B10, ALDOB, ALDOC, ARHGAP29, ARHGEF3, ARL3, ASRGL1, ATP1A1, ATP1B1, ATP6V0D1, ATP6V1A, ATP6V1D, BLVRA, BLVRB, C7, CACNA2D2, CAV2, CBR1,
CCNG2, CD55, CDIPT, CDKN1A, CDKN1C, CFD, CGA, CHGB, CITED2, CLGN, COBL, CPS1, CPVL, CRABP2, CREG1, CRP, CSRP1, CTR9, CYB5A, CYB5R1, CYFIP2, DCTN3, DHRS1, DHRS2, DLD,
DNAJB1, DNAJC6, EDNRB, EEF1A2, ELOB, ENAH, EPB41L2, EPHX1, EZR, F2RL1, FADS3, FAM117A, FBLN5, FBXO2, FGF9, FKBP1B, FLRT3, FOXO4, FUCA1, FYN, G6PD, GCDH, GLRX, GM2A, GNAI2,
GPD1L, GPR137B, GPX3, GRK5, GRN, GSTA4, GULP1, HAL, HEBP1, HMG20B, HPCAL1, HPGD, ID2, IFI6, IFIT1, IFT27, IFT57, IFT81, IMPA2, INSIG1, ISG15, ITM2C, JAG1, JARID2, JPT1,
KAZN, KIF5C, KRT81, L1CAM, LAPTM4B, LEPROTL1, LGMN, LGR4, LIMCH1, LIPA, LPCAT1, LTA4H, MAF, MAGEA3, MAGEA6, MAGEB2, MAOB, MGST3, MLF1, MMD, MPC1, MT1X, MXRA7, NARF, NCALD,
NCAM1, NDNF, NDRG1, NDRG3, NEU1, NHERF1, NIPSNAP1, NIT1, NLRP2, NME7, NOSIP, NPC1, NPTX2, NQO2, OAT, OLFM4, OPN3, ORMDL2, OSBPL8, OSR2, PALLD, PAPSS2, PCDH9, PCMT1, PCSK1N,
PDE6D, PDP1, PEG10, PEX3, PFKFB3, PFKM, PIN1, PLA2G15, PLIN2, PNMA2, POLD4, POR, PRAF2, PRAME, PRDX2, PRKACA, PRKAR2B, PRSS3, PTGDS, PTPN1, RAB11FIP1, RAB29, RABAC1, RAP1GAP, RAP2A,
RBKS, REEP1, RHOB, RIMS3, RND3, RPS6KA1, RPS6KA2, RRAGA, RRAS, RTN2, RTN3, SCPEP1, SERPINA5, SERPINB9, SERPINE2, SGCE, SGK1, SIX1, SKAP2, SLC1A1, SLC25A4, SLC46A3, SLC67A1, SLC7A7, SLPI,
SMARCD3, SNAP29, SND1, SOX4, SPINK2, SRD5A1, ST3GAL5, STAT1, STMN2, STUB1, STX7, STXBP1, SULT1C2, TBPL1, THEMIS2, TIAM1, TKTL1, TM7SF2, TMEM135, TMEM45A, TMSB15A, TNC, TNNT1, TPD52L1, TPP1,
TPPP3, TRAK2, TRAPPC4, TRIB2, TSPAN13, TSPAN7, TUBA1A, TUBA4A, TUBB2A, TUBB2B, TUBB4A, UBE2L6, UCHL1, VAT1, VNN1, WASHC4, WDTC1, WFS1, ZNF277

Down-regulated or lower (247):
ACAT2, ACYP2, ADGRA3, ADI1, AK4, AKAP8, ALDH3A1, ALDH5A1, ANP32B, APOBEC3B, APOL1, AQP9, ASPN, ASPSCR1, ATF5, ATP13A3, AUTS2, AVEN, AZU1, BAZ1A, BCLAF1, C1QBP, CA12, CBR3, CCDC59,
CCNA2, CCNB2, CCND2, CD99, CDC25A, CDK2AP1, CDKN1B, CDT1, CFLAR, CLIC2, CNBP, COBLL1, COL4A2, COL4A6, COL5A2, COL6A2, COMT, CRTAP, CSF2RB, CTPS1, CTSK, CXCL10, CXCL11, CXCL13, CXCL9,
CYTIP, DCTD, DDX21, DEK, DKC1, DLG5, DNAJC9, DUSP2, DUT, ECPAS, EGFL6, EIF1AY, EIF5, ELANE, ELF4, EMP3, EOGT, EPCAM, ERAP2, ESR1, FAS, FASN, FERMT1, FKBP11, FNDC3B,
FOSL1, FOXM1, FST, FXN, FXYD3, GALNT12, GATAD1, GBE1, GINS3, GLUL, GPX1, GSAP, GSTO1, GTF3A, GZMB, HDDC2, HDGF, HDGFL3, HIRA, HMGB1, HMGB2, HNRNPA1, HNRNPAB, HNRNPM, HSPD1,
IDO1, IFITM3, IFRD2, IGHMBP2, IL1RN, ING3, IRAK1, ITGB5, JADE2, JCHAIN, KANK1, KDM5D, KEAP1, KHNYN, KIF4A, KRT13, KRT5, LAMC1, LMNB1, LOX, LRRC41, LTF, LUC7L2, MAPK13, MAST4,
MCM2, MCM5, MCM9, MDK, MECOM, METTL1, MICALL1, MRPS35, MSMB, MSRA, MUC5B, MYC, MYO5C, MZT2A, NEK3, NETO2, NFKB1, NID1, NIP7, NME4, NMI, NNT, NRIP1, NSD2, NSMAF,
NUP54, OGFOD3, OGT, P4HTM, PARVB, PCBD1, PCLAF, PDGFA, PDIA3, PHF11, PHF2, PIP, PLBD1, PLOD2, PMF1, POSTN, POU2AF1, PPIF, PRC1, PSMB10, PSMB8, PTX3, RAB25, RAD23B, RAD51,
RAD51AP1, RCN1, REEP5, REV1, RGCC, RGS5, RPL10, RPS4Y1, RTP4, S100A2, SCMH1, SCUBE2, SENP6, SERPINA1, SERPINH1, SHCBP1, SHMT2, SIAH2, SLC16A1, SLC19A1, SLC1A3, SLC2A4RG, SLC35D1, SLC35F2, SLC5A6,
SLC7A1, SLC7A11, SORBS3, SPAG7, SPARCL1, SPATS2L, SPR, SPRR3, SPRY2, SREK1, SRSF7, ST7, STAG1, STAG2, STAP2, STAT6, SUMO3, SUV39H1, TCERG1, TEAD4, TGFB1I1, THUMPD2, TIMELESS, TLK1, TNFAIP6,
TNFRSF17, TNPO1, TP53, TRAF1, TRIM22, TRIP13, TXNDC15, TYMS, UBE2C, UBE2E3, UFC1, UGDH, VBP1, XBP1, YBX3, YEATS4, ZBED1, ZBTB38, ZEB1, ZFP36L2, ZNF282, ZWINT
